Set: GK_KO_GDS2610_162_mouse_Brown adipose tissue
Species: Mus musculus (genes given as human orthologs)
Database: Harmonizome dataset GEO Signatures of Differentially Expressed Genes for Gene Perturbations
Study: GDS2610
Link: http://www.ncbi.nlm.nih.gov/geo/query/acc.cgi?acc=GDS2610
Set type: gene perturbation
Association: gene-gene associations by differential expression of gene A following perturbation of gene B
Measurement: gene expression by microarray

Increased expression (228):
FANCF, HEMGN, DAPK3, CCDC160, KBTBD4, ALDH1A1, DUOX1, FOXS1, CCDC141, ALS2CL, RD3, FOXA1, MFSD2A, EXOSC7, CAMP, NKX2-1, GRIA2, ETFB, ANGPT4, GPR132, SEM1, RIPOR1, ALOX15, CLIC6, CPNE7,
PRPF8, LKAAEAR1, LAPTM4A, SOWAHA, IL27RA, TAF7, ATXN7, RIGI, TMIGD1, ATP6V0B, TRAPPC3, FANCD2OS, TSPO2, SLC22A14, SLC35E2B, BTBD18, TMPRSS11F, NDUFAF4, VCP, PGLYRP1, SOX30, MRAP2, TCTN3, UNC45A, RPS25,
TENT5B, DCTN1, GPR84, ETNK2, ATP1A4, ADAM32, MSLN, NDP, ZC3H7B, DLG1, MMRN1, FZR1, STXBP5, SPACA4, FADS6, KARS1, NUFIP2, RPS2, FAM228A, COX6B1, KCNC2, KCNH5, MPND, ZCWPW2, LTK,
SDHB, MBD3L1, TOGARAM1, RNF148, GRIP1, CD164L2, RPLP0, EIF1AX, BRI3, PHF7, TMPRSS11D, CERT1, GPC5, SYT5, PRDM4, OR10AD1, CCL3L3, NPY2R, HAS3, TCHP, DNAJC3, POM121L2, FIBP, CALHM4, ATP8B1,
KRTAP15-1, TSSK6, PBRM1, TPH2, TLCD4, EFCAB6, GPR101, TP53INP2, MTMR14, PSCA, SPRED3, DTWD1, DGKI, MGAM, VIPR2, LCN9, DOLK, NEIL1, SHROOM1, MRPS21, DNTTIP2, CYP2B6, TPRG1, CDA, DLX6,
FMO2, PIK3CD, ACO2, PAQR8, MDFI, TSGA10, OLR1, MSS51, ZNF208, FOXQ1, RNASE6, CNGA4, TBX1, TMEM252, LHCGR, TOM1, DHFR, COBL, ACSM3, GP6, ASB14, CHRNA4, SH3RF2, UBE2M, CYP39A1,
CSF1R, STX19, WDR17, LEO1, ANO4, USP29, OAS1, ROS1, GHRL, GPATCH11, PRICKLE3, PNKD, SH3D19, CNMD, ASB18, TCP1, GPR161, FHL5, HOXB7, DOCK6, SPTLC1, GPT2, COX7A2, ADAMTS9, PDPK1,
CEP44, TRIM63, VPS36, ATAD1, SLC27A4, MCF2, MITF, OR51E2, BCORL1, CDH20, MAK16, MSC, CD300LG, HADH, PDK1, PCYT1B, MMP11, PIWIL4, ANAPC13, AQP2, MMAA, TP53INP1, RPRM, ITM2B, KLF15,
ATR, SLC5A7, SORT1, IL21, ZBTB16, STK11IP, KCNN4, IDH3B, FIGLA, FBXO32, RYR3, DLK2, PHB2, INHBC, SNCG, KCNT2, ETFA, GLB1L, GTSF1L, SLC29A2, DHRS1, BEND7, NLRP12, FNDC7, QDPR,
SPACA3, PSMA1, DYNC1I1

Decreased expression (240):
SLC4A9 RNF121 TCEAL7 BICRA PDCL2 HEATR3 RNF13 SERPINE1 SYT8 NFKBIE TK1 ARL3 CAVIN2 FKBP3 PCSK1N CST9L SELENOP IFNAR2 GASK1B CCK DUSP15 CLNK CSTB MAS1 SPMIP9
DHX36 DSC1 RAB25 PLCB1 PRND MPZL3 KRT28 EID2 FBXO15 NYNRIN TMEM217 SLC25A33 TAS2R4 DNAAF10 NDC80 PIGF DHX37 SESTD1 BATF PTGDR RAD51 CD226 GYS2 MEST CRTAC1
TMEM139 SNAP25 COL24A1 RPN2 CENPI RASL10A WDR27 WRN MLX GPSM2 TLCD3A KRT1 CHD7 SLC12A4 LRRC19 CPEB1 FBXO42 TRIP6 KRT78 JAKMIP3 C1QTNF12 LPAR3 ZDHHC17 ERG KCNG2
LGI4 GUK1 HDAC7 CD2 GFAP RAB3A WSCD2 BUB1 MARCHF11 KCNE5 EVC CARD14 SLC22A7 LRRC41 EGFL7 DEPDC1 DNAJC14 HES5 HPCAL4 NAA38 GRID2 GATD1 MCM3 GPR151 CLCN2
TFEC WDR64 STK32A ART4 HSD17B7 NCAM1 TRIM54 ZNF25 CXCL14 NUF2 TMEM130 AIM2 PLD4 PRSS8 FBXO4 SLAMF6 ESCO2 RAP2C SLC25A31 AXDND1 ZNF786 NEK4 VDAC2 PCDHB1 KHDC1L
HIVEP1 LOC102723899 PLA2G2E GSX1 ENTHD1 CFAP52 FAM78A NMBR DRAP1 BAHCC1 ANKRD7 IL36B GMPR VSIG10 PFN4 CSNK2B SPC24 SNX14 PHOX2B KLHL15 DLL3 EFNA4 SLITRK5 ARMC7 BEND5
LIN28B CLEC5A PPP1CB EEF1A1 GPATCH1 VPS51 GCA HORMAD1 CRYBG3 NCAPG GLG1 SLC46A3 PDK2 MELK TMEM64 RLN1 SEZ6 POU1F1 ADARB2 MYSM1 RBMX2 CCND1 SRSF6 PTDSS2 FNDC9
RHBDD3 LRIT2 LRGUK AARD NAA20 TMEM54 SEC63 WDR33 LSM4 TAS1R1 COL13A1 SCFD1 HMX3 ADGRF1 AIF1 ASS1 WDR47 SPAM1 LATS2 CALHM6 TMEM212 OLIG2 ANGEL2 CCNT1 TAGLN
CYP4F8 SHKBP1 CTDSP1 PSIP1 DNAJA2 KIF14 TBR1 ADPRHL1 FNDC5 CDH3 CD6 IBSP PTGES3L CYB5R5 BHLHE40 IQCF5 CHCHD10 CYB561D2 XPR1 CKB RBM43 ARHGEF18 PPP1R3G CRISP1 CASP1
FGF18 POU2F3 YPEL1 TMEM121B CSNK2A1 MNX1 SBSN LRRC4B ROPN1L NSRP1 ZIC5 INSYN2B FEZF1 STIL ERBB2
